Organism: Homo sapiens
Source: Harmonizome dataset NIBR DRUG-seq U2OS MoA Box Gene Expression Profiles
Set type: drug perturbation
Association: gene-drug perturbation associations by differential expression of gene following drug perturbation
Measurement: gene expression by RNA-seq

Increased expression (53):
TIMM8B, NME1-NME2, RPL11, RPS21, ATP5ME, BOLA2B, TMSB10, TPM2, UQCR10, C19orf33, RPL35, MYL6, FAU, RPS11, VIM, UQCC2, XAGE1A, HLF, RPS5, EIF3H, RPS16, POLR2F, UBA52, RPLP2, TUBB4B,
ANXA2, MGST3, COX7C, C12orf57, LGALS1, TIMP1, MYL12B, UPP1, COX5B, LSM7, NDUFB11, RPL18A, MRPL40, RPS15, TCEAL7, RPLP0, RPL37A, PSMB7, PSMB3, RPS3, UBB, POLR2L, RPL38, RPS29, ELOB,
ZNF90, RPL28, RPS10

Decreased expression (3):
- LGALS3BP (galectin 3 binding protein)
- TMED9 (transmembrane p24 trafficking protein 9)
- TRIM3 (tripartite motif containing 3)

Gene list: BE-37-ZF44_0.01uM
Dose=0.01uM, (1S,2S)-2-({5-[(5-Chloro-2,4-difluorophenyl)(2-fluoro-2-methylpropyl)amino]-3-methoxypyrazin-2-yl}carbonyl)cyclopropanecarboxylic acid targeting LTC4S (Novartis, 122670110)
Link: https://pubchem.ncbi.nlm.nih.gov/compound/122670110
